Organism: Homo sapiens
Source: Harmonizome dataset LINCS L1000 CMAP CRISPR Knockout Consensus Signatures
Set type: gene perturbation
Association: gene-gene associations by differential expression of gene A following perturbation of gene B
Measurement: gene expression by L1000 assay

Increased expression (250):
GAPDH, TBC1D8, NVL, TIMM22, COL4A5, COLEC12, RPS4Y1, BASP1, LAMP3, ALOX5, GPRC5A, GPNMB, FTH1, CPM, EIF1AY, USP7, ALDH1A3, DEGS1, ARPP19, KDM5D, TACSTD2, MEIS2, SYNGR3, ARHGEF12, YBX3,
IGF2BP3, IER5, SELENOP, ROBO1, RNASE1, IPO13, CAMK2N1, MEIS1, TMPRSS4, CNTN1, BIK, CXCL9, TMC5, TFPI2, CDKN2A, ITGAM, ASPN, KYNU, IDO1, FOXA1, SFTPA2, MAOA, CTNND1, KCNS3, STC1,
EIF3L, SERPINB2, ARHGAP29, RC3H2, EIF5A, ZDHHC11, TSPAN8, WLS, CYP4B1, GADD45A, MLPH, TNS3, PIEZO2, DSP, CYBB, BLNK, PLA2G4A, PPL, CADM1, CD52, NEAT1, SLC7A11, PIK3CA, DDX3Y, MMP9,
IFI44L, NELL1, CES1, KCNJ15, PDP1, KRT7, HLA-DQA1, PER2, ETS2, EXPH5, CHST1, EFEMP1, RAD23B, ATP2B1, KIAA0930, DCN, IL1R1, CASP2, NIBAN1, IRS2, PCDH9, HNMT, TPPP3, SYT17, COCH,
CD83, CYB5A, NRIP3, WSB1, FCN1, ADAMTS1, COL5A2, MME, EIF2S3, UPK1B, SHOX2, MSMB, WASL, CCR1, MECOM, CTSH, MAFB, PEG3, EGF, CCNA1, TREM1, F13A1, ASAP2, PSAP, AKR7A2,
EMX2, EHF, LPAR1, HMGA1, YAP1, BTG1, ETS1, CNR1, PRKAR2B, USP25, OAS2, SLC35F2, SPARCL1, SAT1, HPSE, PEG10, RMND5A, KCTD12, NKX3-1, ARHGAP32, DOCK4, CHST7, SERPINI1, STEAP1, TMOD3,
AHNAK2, RGS17, SFTPD, NXN, SERPING1, GALNT7, SHTN1, RDX, PACSIN3, IL7R, HSD17B6, ELOVL5, GOLT1B, P4HA1, NEBL, FZD5, LIMCH1, TBC1D9, LYN, INSM1, LARP6, MX1, DPYD, PBX3, ANK3,
BRD2, SH3BP4, SNAI2, FGL2, COTL1, NRXN3, ZIC1, MAL, SLC7A8, ACTR2, CXADR, ANXA11, THBS1, FXYD3, SLC43A3, PCP4, EGFL6, C5AR1, LAMA4, GPR37, S100A9, RGCC, TGM2, SHROOM2, FOXD1,
DEFB1, GNG11, ADAM10, CLEC7A, MXRA5, AKR1B1, USP9Y, EDNRA, ZFP36L1, TM9SF3, ACP3, ABCA1, EEF2, MAGI2, MNDA, ZBTB38, DDR2, ARHGAP6, RTN3, DCBLD2, DBN1, CD14, COBL, KIDINS220, TMEM158,
LARP1, SIK1, MYO5A, PTK2, LAT2, BAG6, FGR, HOXB2, SNHG32, KRT13, CD59, RAB9A, LAMB1, NRN1, CYB5R3, PALMD, CX3CR1, RIPK4, SART1, TLR7, SEMA3C, HDLBP, USP9X, CXCL10, S100A14

Decreased expression (250):
CXCL14 CEBPA RBM34 SIRT3 POLG2 KRT14 PLIN2 MT1X MT1F BBOX1 LSM5 FABP1 MAMLD1 LAGE3 SCGB2A2 PLK1 SRGN SCRG1 PRDX2 SUB1 KRT15 NFATC3 KRT1 ADD3 CX3CL1
AKR1B10 MT1H MT1G MIA IGFBP4 GPA33 OLFM4 KRT20 CRABP2 SOX10 ACAA2 HMGCS2 SOX9 GIPC2 LGALS4 NES RHOB NHERF1 TXNDC9 ABCB1 CHEK2 ARID4A GRIA2 JCHAIN KCNJ16
AGT CYP3A5 HSPA1A KRT16 CALR SPINK4 ZDHHC6 CLCA1 UGT2A3 PGGHG CETN2 GAL NNMT NMB PLIN1 FADD NR1I2 EXOSC4 RBM47 SLC75A1 PDZK1IP1 PRIM1 ID3 GPX7 YTHDF1
PTTG1IP ARMCX6 SCGB1D2 BGN ACAT2 CEP15 MT1HL1 FXYD5 MT1E RAB29 TMEM135 DLK1 MMP2 POP5 H1-10 DSG1 HAPLN1 TRH AMZ2 EPHB3 HEPH BMP2 UGT2B28 FZD6 CXCL5
PROM1 DUOX2 PHLDA1 HSD17B7 UBL4A MAGED2 MICU2 SLC30A1 CDKN1B MXRA7 CEACAM1 CBR4 FTO HMOX2 XPNPEP1 RPA3 SLC46A3 ANP32E ASNS ECI1 SULT1B1 NSDHL ENOPH1 TRIM37 CIAO3
NFIB PDZK1 DEFA6 TSNAX AKAP7 HOXC6 KYAT3 BCAP31 ELN TPK1 NEDD4 IKBKE NPTX2 CPA3 MPHOSPH9 RNF128 COG2 EEF1A2 TTC39A ATP10A TUBD1 FHL1 COL9A3 KCNQ2 KPNA2
CDCA3 ABCG2 GLOD4 DEFA5 POLR2D PCNA AMH SPRR1A TMEM45A CASP10 CDC42 CA2 TIMM9 HAUS7 SULT2A1 COMMD8 DOK4 SERPINE2 PCK1 HADHA CA12 ARL4A FERMT1 ABAT RND2
NTRK2 CITED1 SH3BGRL3 FKBP9 SLC17A3 ELP1 LRRN3 ZNF586 CD320 CYBA MAB21L2 GALK1 HMG20B MFGE8 SKIC8 ABLIM1 KRT17 GET3 CHMP6 SHLD2 SNX4 TMEM204 EPHB2 SSR4 SULT1C2
NAT2 DHRS11 KBTBD11 CNN2 ADGRG1 CRYAB HACD1 CHPT1 NAT1 NIT2 NUP37 HGF MYBL1 TP63 PUF60 ELOVL6 DUSP3 IGFLR1 PARP4 IRX5 IL11RA NAE1 NMNAT2 MYCN SF3A2
XIC HDHD3 CXCL6 OXSM AGA AVL9 MUC2 RETREG1 LGALS3BP PCSK1N PMM2 ADAT1 HACL2 SPC25 KLHL21 HES1 IGSF1 RNASET2 RCN2 SORBS2 COL17A1 ARMCX2 XK MTIF2 CRYBG1

Gene list: RSBN1
round spermatid basic protein 1.  (NCBI Entrez Gene Database, 54665)
Link: https://ncbi.nlm.nih.gov/gene/54665
